Organism: Homo sapiens
Source: Harmonizome dataset LINCS L1000 CMAP Chemical Perturbation Consensus Signatures
Set type: small molecule perturbation
Association: gene-small molecule associations by differential expression of gene following small molecule perturbation
Measurement: gene expression by L1000 assay

Increased expression (192):
SENP7, LIMCH1, HIF1A, IBTK, NPR3, METRN, FH, TRIO, RAB28, MDFIC, NEAT1, RNF170, TUSC3, FJX1, RCBTB1, LAMB1, SEMA3A, RAB21, CD46, S100A6, EEA1, CHST2, GNG12, CLIP1, ACTB,
ETV6, PEX26, ATR, SOAT1, IGF1R, ZNF135, AGAP1, ADAM9, TFPI2, NFKB2, GPR20, ABCD2, DUSP5, WWTR1, RIOX2, UBE2K, SKIC3, SLC30A9, GNS, SUCLG2, ZNF814, OPN3, DNAJC10, SPAG16, ATG3,
DZIP3, KIF5B, NAA15, BCL2L13, KTN1, XPOT, HNRNPR, GRAMD4, SLC9A7, MLLT10, SLC6A4, MOCOS, ABCG1, ACSM3, PDS5A, LRIG1, HEY2, ELOVL5, GALNT7, TM4SF1, SGCE, KDELR3, KRT7, MFSD6, CD55,
PIGG, ALDH1A3, SEPTIN10, MLLT11, DPYD, RTN4, CCNJL, SPG11, PRDM5, ARHGAP29, PLA2G4A, SPATS2L, MAGEA12, DOCK10, LTBR, GLI2, RBM47, RHOA, UTRN, PTP4A3, GOLGA6A, MINDY3, SLC26A2, HMGCS1, SPRY1,
SCRN3, CDK17, NDNF, ZC3H7A, TMED7, SMARCA1, IL1A, QTRT2, GNAI1, GUF1, SEC63, PRNP, RASAL2, TBL1XR1, PLPP2, MEAK7, GSDME, CD47, SEPTIN9, ZSWIM1, TMEM100, FOXF1, FOXF2, ZNF493, OSMR,
UGGT2, TFB2M, DUS4L, RNF13, UQCRC2, UBE2J1, NOAZFP, HNRNPK, TNFAIP2, TPBG, OAT, LIMS1, MAGEA3, POT1, IFNA6, P2RX4, CAPN2, ADGRA2, PDE3B, ARFIP1, FOLR1, ITPRID2, KRIT1, MAGEC1, OLAH,
FDFT1, EML2, ZKSCAN1, SRP9, TUBGCP4, TBX4, MUC1, REL, STX6, AKT3, RAB7A, LITAF, MAFF, TTC17, TAP2, TAPBPL, PDAP1, ZNF154, HDGFL3, CCZ1B, COTL1, FHL2, MCAM, RND3, STK17A,
PTPRZ1, ACSL3, MACF1, PAM, SULT1E1, MEX3C, SMIM14, CCDC181, KLF3-AS1, TMA16, SQLE, DYM, NIBAN1, FAM149B1, SFTPB, DIO2, PROM1

Decreased expression (259):
SCNM1, MYBL2, CDC25A, ZNF16, BAZ1B, PRTN3, CEBPA, ZNF335, FANCA, GYS1, ORC1, TYW1, ATP2B3, GID8, RPS28, ZC3H3, APOC2, VPREB3, FAM53B, UBE2C, ZNF574, PKMYT1, AUP1, ZNF408, GPATCH1,
TAGLN3, SIRT7, WDR62, MLX, CDKN1A, RAPGEFL1, PRCC, TTC39A, XKR8, HARS1, LYL1, WAS, VAPB, GNAO1, ELANE, RPL14, IRAG2, CENPA, CCT3, LANCL2, ESPL1, LINC00623, NPLOC4, SZRD1, GRK6,
ILRUN, STMN4, MYBPC3, ABRAXAS2, GRIK5, TBC1D13, XRCC3, LIG1, FKBPL, HOXC11, KMT2B, DDX56, MKI67, ADRM1, ACTL6B, SIDT1, DDX41, EIF3K, MAPKAPK3, CHRNA2, ENTPD6, TRIM21, MYOM1, PSMC4, THY1,
CD74, FAF1, ASGR2, DAXX, AZU1, MIER2, PSMD4, LRP3, NUDT1, AQP1, MAP1A, CSK, CLK3, SLC29A3, NOP56, APMAP, REEP2, SEMA6C, ZNF384, EIF3G, KCNN1, AEBP1, RPS9, RHOG, TM4SF5,
CNN2, HPX, PLK1, CD79B, PAK4, TARBP2, SUPT5H, RNASE2, COX6B1, DCXR, THAP3, RGS13, CNOT9, MGAT1, BIRC5, DPF1, BLM, NNAT, TOX4, COASY, SRRT, CD19, EIF4A3, PLPPR3, CHCHD7,
A1CF, FKBP4, ZBTB48, MAT1A, UBE2O, SLC12A5, TROAP, YJU2, CACNG3, ECHS1, DEFA4, DSCC1, ATP2B2, SMG5, CCDC81, ILF3, CNP, NFRKB, SDHAF1, ASIC2, P2RX2, BCL7A, VSNL1, COXFA4L2, SV2A,
ASTE1, CHAF1A, CCHCR1, MXD3, STMN2, VAX2, MYH7B, CYP4F12, F5, TRIM28, WDR41, INTS15, ECSIT, BCL11A, TIAL1, AATF, VRK3, NTSR1, CRYGB, CDCA4, NKRF, ETFB, GPI, PRKAR2A, CDCA3,
GRM2, FBXO42, CILP, CAMP, SLC35D1, SNRPA, NT5DC2, PGLYRP1, HACL2, USP11, PPP1R2C, HOXC8, CRYM, RNASE3, MAPT, KLHL18, GRB2, ADAP1, PSMB6, SAA4, VPS16, VAV1, CXCR3, TBC1D2B, LRRC47,
CEP131, CTSG, LIN7B, CPSF4, SF3B3, YJU2B, ADIPOR2, RGS14, PSMB5, PRRC2B, EPX, NCF4, SESN1, SGTA, ITIH3, RAB15, ADGRG3, HIGD2A, HOXD10, DCTN1, RECQL4, HJURP, MNX1, SH3GL1, SURF1,
ANGPT4, ANGPTL4, ACOT7, GFUS, AURKC, RANBP3, ZNF468, POLE, PPP3CB, RPA2, USF2, SNX11, FOCAD, ARID5A, RERGL, GNAI2, FGF17, TUBB4A, NSFL1C, SLC26A10P, UNC119B, ARG1, RAB6B, TYRO3, RNF2,
MRNIP, NSUN5, FBRS, TMEM11, FANCC, DNM1, H2AX, NME8, PSRC1

Set: BRD-K72647169
